Set: CPC006 HCC515 24H-artesunate-10.0
Species: Homo sapiens
Database: Enrichr library LINCS L1000 Chem Pert
Set type: genes differentially expressed after treatment with a drug or compound
Resource: https://clue.io/

Up-regulated or higher (24):
BTF3P11, ERLIN1, AMDHD2, PHKB, BTBD2, ASRGL1, HSD17B11, CEP76, STX1A, C2CD5, CDHR1, RBM15B, TRIM13, GRID2, DCAF10, ARHGEF3, PTK2B, CDH3, CPA4, ATG12, CCL25, MNAT1, DNAH9, JUN

Down-regulated or lower (31):
ADGRA2, APRT, ARL1, ARMH3, BZW1, C8orf44, CACYBP, CENPC, CEP135, CNOT4, COLGALT2, CRISP3, CRK, DDOST, EED, EIF4EBP1, EML3, ERAL1, FOLH1, FXYD3, GMNN, GP9, GPD2, GPX7, HSPH1,
IKBKE, LDAH, MELK, RPL39L, SIRT3, ZC3H7B
